Organism: Mus musculus
Source: Enrichr library SysMyo Muscle Gene Sets
Set type: genes differentially expressed in disease samples or models against controls
Resource: http://sys-myo.rhcloud.com/

Up-regulated or higher (165):
Rnf126 Tfcp2l1 Extl2 C8g Ciart Gtf3a Dusp3 Rfc4 B330016D10Rik H6pd Cby1 Nmb Dand5 Eef2k Amy1 Prkcq Rida Wbp1l Rhbdl3 Mss51 Tsc22d3 Arhgap20 Nudt8 Rbp7 Smyd2
Actr3b Rab40b Cpeb3 Sgk1 Rab3ip Srebf1 Pld1 Myo5c Dph3 Polr1has Popdc2 2310047D07Rik Ipo4 Tbcd Il12a Gck Spsb3 Klf13 Fibp Obscn Ankrd9 Bccip 1600020E01Rik Tubg1 Hook2
Phf7 Tcea2 Dtnbp1 Zdhhc5 Nomo1 Ip6k3 Snta1 Noct Mustn1 Prdm4 Gm7008 Dusp14 Dgcr6 Kyat1 Gfer Stim2 Ccne2 Det1 Neo1 Vezf1 Sorbs2 Hint3 Dhps Exosc5 Slc43a3
Tmem192 Vac14 Rnf144b Otub2 Fbxo25 Zfyve9 Pde6d Ubl7 Reep1 Tiparp Psmg4 Cmya5 Mri1 Plxna2 1700025G04Rik 2310010J17Rik Slc8a3 Nme6 Xtbd1 Cfap68 1110065P20Rik Gdpd1 Tinagl1 Usp25 2810414N06Rik
Lyve1 Dnajc21 Atg4d Mertk 1110046J04Rik 2310015A10Rik Wfdc1 Adamtsl4 Cerox1 Thap4 Chac1 Rasd2 Rasl11b Nfil3 Per2 Stbd1 Uchl1 Fbxo2 Des Angptl6 Cmc1 Hivep2 Trim68 Rxrg Mcf2l
Btbd6 Tfeb Haghl Grina Tead1 Rapsn Alkbh6 Pacsin3 Pkig Aamdc Flt1 Exoc3l4 Bmi1 Arl4a Ubxn6 Ca11 Ciao2b Prkar2a Ccz1 Asb15 Pstk Pcnt Hspb2 St8sia5 Phka1
1810055G02Rik Rapgef1 Ddx59 Dym Usp54 Sema7a Serinc2 Ppp1r3c Ksr1 Desi2 Ahnak Fam107a Abhd16a Slc25a19 Entrep3

Gene list: MGS967 Murine age8wk skel muscle high fat diet v WT E-BAIR-11
Study: E-BAIR-11
